# Bcl3 (DataSet_11_263)

Organism: Mus musculus
Source: KnockTF
Method: differential expression after knockdown or knockout of a transcription factor or cofactor; direction is not given

Most changed genes, in the source's order (200):
Apoc1, Gpm6a, Lrg1, Ca3, Clec3b, Ttbk1, Cyp1a1, Ccdc146, Plk5, Cfd, Htr5b, Adra1a, Serpinb2, Ear1, Wfdc16, Serpina1f, Sftpd, Gpr158, Spata25, Gpihbp1, Ccl24, Sucnr1, Hoxa4, Mepe, Ces1d,
Klrb1c, 1700061I17Rik, Lce1g, Foxn1, Pkp1, Il19, Cnga3, Vgll2, Klb, Gucy2g, Robo4, Ppp1r17, Fam181b, Scg2, Scrg1, Gucy1b2, Tescl, Dynap, Ankrd66, 2310002L09Rik, Pcp2, Cnga4, Samd3, Ccl19, Crb1,
Tecrl, Aifm3, Stmnd1, Gpr149, Lgr6, 1700030N03Rik, Prss22, Scg5, Myt1l, Zar1, Adig, Matn1, Cytl1, Cnih3, 1600019K03Rik, Irx6, Sco2, Scgn, Gja3, Slc30a3, Fgf23, Calml3, 1700028B04Rik, Cldn3, Grb7,
Neurod4, Bmx, Itgb6, Bpifb1, Galnt9, Lcn2, Snora23, Il11ra3, Ppp1r3a, 9230105E05Rik, Hp, 1700011B04Rik, Chodl, Myrfl, Mir423, Cryba1, Chrnb3, C1rb, Ube2q2l, Fgf6, Bpifa6, Glra1, Hand1, 1700025B11Rik, Cer1,
A4gnt, Vstm2l, Mir1898, Gm10220, Npffr1, Tdrd6, Calcoco2, Snora20, Krt78, A230108P19Rik, Adcyap1, Sncb, Ccnb1ip1, Serpinb5, 4930461G14Rik, G730013B05Rik, Grk1, Morc2b, Fcgbp, Hpcal4, Lrtm2, 9530059O14Rik, 5430403N17Rik, Itih1, Il1rapl2,
Mc4r, Gpr84, Tshb, Rd3, Slc6a3, Pdc, Capn11, Corin, Sohlh1, Chga, Cxcr6, B3gat1, Klra4, Hpca, Sox2ot, Ly6h, Slc47a1, Uts2r, Unc5cl, Ca14, Cldn5, B230206H07Rik, Fancd2os, Prss43, Crx,
Lce1m, Gsdma, Dyrk4, Slc36a3, Vmn2r42, Myoc, Cyp2j13, Gm826, Gm13271, Prmt8, Adamts13, 9030619P08Rik, Serpinb12, 5330413P13Rik, Lmod2, Gm7904, Agbl1, Kcnf1, Smok2b, Zglp1, Pcdha2, Mbl2, Gm12695, Prl8a6, Galntl6,
Zfp1004, Arhgap40, Cimap1d, Accsl, Gpr50, Cblc, Serpina3m, Chrna3, Serpinb7, Nobox, Isl1, Phactr3, Spink4, Kcnj9, Tmigd1, Slc17a6, Slco2b1, Wfdc18, Acsm3, Grik1, Sfn, Prss46, Egfl6, Otogl, Mir5107
